Gene set: CPC017 NPC 24H-dichlorphenamide-10.0
Species: Homo sapiens
Database: Enrichr library LINCS L1000 Chem Pert
Set type: genes differentially expressed after treatment with a drug or compound
Resource: https://clue.io/

Up-regulated or higher (38):
- AP1S1 (adaptor related protein complex 1 subunit sigma 1)
- KAT8 (lysine acetyltransferase 8)
- L1CAM (L1 cell adhesion molecule)
- ITGA2B (integrin subunit alpha 2b)
- PATJ (PATJ crumbs cell polarity complex component)
- PLXNB1 (plexin B1)
- LMO4 (LIM domain only 4)
- PRPF4 (pre-mRNA splicing tri-snRNP complex factor PRPF4)
- ARHGEF10 (Rho guanine nucleotide exchange factor 10)
- IL22RA1 (interleukin 22 receptor subunit alpha 1)
- MGRN1 (mahogunin ring finger 1)
- CUL4B (cullin 4B)
- MAP2K3 (mitogen-activated protein kinase kinase 3)
- ARHGEF2 (Rho/Rac guanine nucleotide exchange factor 2)
- NPAS1 (neuronal PAS domain protein 1)
- HUS1 (HUS1 checkpoint clamp component)
- VEGFA (vascular endothelial growth factor A)
- HAVCR1 (hepatitis A virus cellular receptor 1)
- PPP1R14B (protein phosphatase 1 regulatory inhibitor subunit 14B)
- BTF3P11 (basic transcription factor 3 pseudogene 11)
- SMAD3 (SMAD family member 3)
- PPFIBP2 (PPFIB scaffold protein 2)
- SGF29 (SAGA complex associated factor 29)
- CFAP68 (cilia and flagella associated protein 68)
- RIMS2 (regulating synaptic membrane exocytosis 2)
- CLCNKB (chloride voltage-gated channel Kb)
- CYP1A2 (cytochrome P450 family 1 subfamily A member 2)
- TBC1D1 (TBC1 domain family member 1)
- DTNA (dystrobrevin alpha)
- INTS9 (integrator complex subunit 9)
- NEU2 (neuraminidase 2)
- SLC29A1 (solute carrier family 29 member 1 (Augustine blood group))
- PPIA (peptidylprolyl isomerase A)
- FERMT2 (FERM domain containing kindlin 2)
- PLSCR2 (phospholipid scramblase 2)
- GINS3 (GINS complex subunit 3)
- KCNN4 (potassium calcium-activated channel subfamily N member 4)
- CXCR5 (C-X-C motif chemokine receptor 5)

Down-regulated or lower (17):
CALM1, CD7, CEP83, CROCC, CYP1A1, DEPDC5, DHRS2, EID1, EPS8, FAM163A, GRIN1, NPBWR2, PMP22, RAI14, SBSPON, TSEN2, TSPAN4
